Silenced gene: TNP1
Species: Homo sapiens
Database: CM4AI KOLF21J CRISPRi Gene Perturbation Atlas, Harmonizome

Up-regulated genes (245):
LKAAEAR1 CDK1 KLHL41 KCNE2 CEMP1 BBIP1 TSSK6 KLK3 DOK7 C10orf105 CH25H CHRM4 MPDZ FTL FAM209A DENND4B GPX5 TRIM55 CPZ TIPE2 PGM5 MRPS14 FUT3 LOC124901449 TDRD6
IER5L NPRL3 PCBD1 BEAN1 RUNDC3B PNMA6F SPAAR PABPN1 TBX10 GREM2 PLAAT3 LHFPL7 PADI1 MRGPRE PCDHAC2 LRG1 PLPP2 CHIT1 FATE1 SLPI PRRT1B NAGLU TF SLC37A2 RABEP2
FTH1 GYS2 TAS2R5 IAPP OR56B1 MMP20 OTOF TMEM275 RASAL3 BSX MMP12 GRXCR2 RBFA CABCOCO1 URM1 SPMIP10 ZBTB9 IFI30 TXNRD2 ZNF726 ZW10 GOLGA6D TBATA MYF6 VPS52
ANKRD62 CHI3L1 CLDN22 HCLS1 MAPK11 MEIOSIN PGC RSPO3 RAPGEF3 C17orf78 PDCD1LG2 KCNT1 IGSF23 CDC27 ZMIZ2 SELPLG FOSL2 FRMPD2 MDFIC2 TTC9B RPL3 STAP1 GFAP DAO DEPDC1
SLC25A39 PXDC1 CFAP157 IQCJ NPC1L1 EVA1A RPL29 POLR1H JTB APOE STK16 MB SCRT2 GPR171 TEX36 LRRC66 IRF8 TENT5D CAMK2A STX4 NHLRC4 EML6 GPRC6A AKNAD1 RPL35A
NACA2 CSAG3 ANTXR2 ARMC10 ADAD2 NCR3 ECHS1 LRRC19 ZNF768 LY6L PCDHGA7 TSKS GPC3 HSPB2 KRT72 C17orf107 CLCA1 XPNPEP2 BMPR1B TBXA2R MZB1 CDC20B UQCRH DDX53 RAB9A
ARL6IP4 GAPDH OPRL1 ZMYND10 MGST3 ZNF805 LMOD3 ANKRD2 NGB C4orf17 MSH3 PPP1R14B PRR29 LRRC45 OR52E5 ERP27 DERL1 DMRTC1B BSND GOLGA8O ZC3H11C CHRNG TAS2R13 RABAC1 SLC25A33
MLKL PRSS38 FKBP1A ZFAND6 CHKA SLC22A9 LRTM3 HNF1A GSTT2B TESC CDCA2 GPR85 GFRA3 SLC25A11 ANKRD37 DYTN TMEM31 SELP BCAS2 MBOAT4 STRAP OLIG1 ST6GALNAC4 AREG C1orf232
GPR179 TCHH PCDHGB5 WFDC11 GABRA6 CYP3A43 CILK1 PF4V1 ZNF132 H3C13 SERINC4 IL40 MRPL47 OR52K1 CLPTM1L TNFSF15 ID1 ACAD10 PRKCG NOBOX RLBP1 MPEG1 CD160 CPSF4L MUC13
TUBB8 ELAVL3 PSG3 WDR55 FBXO9 PTPRQ KCNK9 GTF2E2 CRYBA1 MUCL1 PFN1 GLYATL3 SP6 HPR AOC1 BTC BCAS4 HLA-DQA1 OR13A1 LOX
